Organism: Homo sapiens
Source: KEA3, kinase perturbations GEO library
Content: genes that change after a single kinase is perturbed (GEO study)

Genes (275):
IL13RA2, ARMCX6, COLEC12, PDGFD, TAC3, LOC101928222, LOC101929680, MT1HL1, C4BPA, LOC157562, DPY19L2, MT1X, SYNPR-AS1, FRMPD2B, LGR5, UCP2, H1-8, GPR34, LINC01214, UGT2A2, IGSF21, KRTAP5-AS1, ARHGEF6, HDX, ANHX,
GPR85, PPY, TMEM132D, DEPDC1-AS1, LOC101927151, CSAG3, MGC2889, STARD8, LOC375196, LIPE, ASIC5, LOC100505716, DNAJB8, CBY3, LOC101927657, SLC7A3, NID1, LOC100128727, GPR21, P2RX7, RRAGD, IFI44L, PRAMEF12, MYO18A, FAM229B,
SLC5A11, SPATA4, RPS4XP6, PLEKHH3, YBX2, PLSCR4, LOC100505697, CYP2F1, PERM1, HTR2C, LOC100287105, TTTY11, HOXB2, HMX2, TBC1D27P, LOC101928516, RNF208, SERPINH1, ZBTB16, CADM3-AS1, ABTB3, LOC100507596, LINC00543, PCDHB7, FAM238C,
LOC284788, MAP2, RYR1, ADGRD1, CXCR1, TEX19, LGALS1, GLTPD2, KIAA1210, LOC149351, ARSG, PITRM1-AS1, LOC283737, IFI30, OXGR1, NECTIN3, LINC00470, ELFN1, LINC00921, ID1, LCT, P2RY8, SFTA1P, CRISP3, SPATA41,
C1orf220, CD1C, PCDHA9, RBM11, SMIM1, SERTM1, SLC7A10, LOC100507277, CD109, NEUROD6, CLIP3, RSPH14, NAP1L5, LOC100505501, PODXL2, HERC5, BDH2, ALDH3A1, LOC100128909, TRIP6, BFSP2, F9, OR2H4P, ANKRD6, SPMIP8,
TRBV27, TMC4, LOC541473, EVA1A, PGBDF, MT1H, LINC03124, XKRX, LOC100506088, WLS, ART5, APOA1, LOC101928767, RNASE6, MLC1, SECTM1, ZDHHC8BP, CGA, LOC100506231, KRT33B, HCLS1, PDYN, ID4, MT2A, C1RL,
PLAGL1, LOC728613, NME4, LRRK1, LOC100130219, A1CF, LOC101928333, LINC01289, F13A1, LOC200772, LOC643549, CERCAM, LOC283674, CD72, DISC1, ADCYAP1R1, PPP1R14A, LY96, PROK1, SLC16A9, GHDC, PGLYRP3, EPHA7, ESRG, LINC01103,
H2BC8, CCNP, TP53, FRAS1, KRT82, LRRN1, PLXNB3, PIK3C2G, SHISA6, LRRC32, CRB1, C16orf54, ROBO1, FGF13, CLCA4, PCP4L1, CCL26, SMAD9, LOC100129620, ACOT6, CACNA1F, GABRR1, LOC286083, POFUT4, TNFRSF8,
DPEP2, LOC101928909, C22orf23, TCEAL8, IFI27, H4C10P, IFI6, VENTX, PNRC1, BEX4, LINC01590, ZNF582, SMKR1, FABP5, SLC6A12, SCAMP4, BMP10, OXT, ARMCX3, ODAD3, SLC35G2, SHANK1, OSR1, MDK, LINC01432,
DIO2-AS1, LOC100505711, PRM1, HMHB1, RASA4B, SCAMPER, CTB-174D11.1, LMNTD2, PPBPP2, MYH16, NPFF, MAST1, LOC100507123, ENTREP1, KCNN2, ID2, TMEM139, NIBAN1, IGFBP2, DPH3P1, CST7, TTTY15, AMHR2, LOC101929384, PSORS1C2,
GPX3, PNPLA7, CALB1, GSC, HSD17B3, PTX3, STATH, LOC101928940, LOC100289436, HCK, SLC22A14, REG1CP, CHIT1, RBM34, HBQ1, CNN3, S100A4, MARVELD1, DPP10-AS1, LOC100505478, PYCARD, GPR158, ARMCX2, UBE2E2, MUC19

Set: FGFR3 KNOCKDOWN HUMAN GSE41035 SAMPLE 1946
